Perturbed factor: HIF1A (DataSet_03_119)
Species: Homo sapiens
Database: KnockTF
Method: differential expression after knockdown or knockout of a transcription factor or cofactor; direction is not given

Most changed genes, in the source's order (500):
AGR3, FGF13, NELL2, CMPK2, IFIT3, CLIC3, IFIT1, XAF1, IFI44L, C6orf141, ASCL1, SCUBE2, HIF1A, TMEM45A, SAMD9, PARP9, PSMB9, PARP12, BATF2, OAS1, AKR1C3, CXCR4, UBE2L6, IFIT2, TAP1,
BLNK, NFKBIZ, DSCR8, PKIB, ERC2, AMN1, ABCA12, FZD6, USP18, CA2, HERC5, H4C8, CCR3, CRELD1, SCOC, UBE2E2, PRPF39, TXNDC16, HMCN1, CAV1, MYO16, FHL1, IFIT5, TFF3, OAS3,
IMMP1L, ANKRA2, KCNE4, NIPSNAP3A, OASL, DDX60, RAI14, IFITM1, SP110, CALCR, YPEL3, BIK, H3C6, UGDH, CPE, CHAC1, CRISPLD1, RRAGB, VAV3, EFCAB7, F8, MARCKS, IRF2, HPDL, ID2,
OAS2, CD55, ELAPOR1, CRISP3, EMILIN3, IFI35, NECTIN4, APOD, SHFL, RUNDC3B, BEX2, IRX4, TMEM150C, H1-2, IGF1R, CACNA2D2, TOPORS, H3C2, STRADB, COL3A1, H2AC8, CYP4Z2P, PRTFDC1, RELB, LRP8,
ISG15, RIGI, HK2, SEMA3C, IFIH1, CD14, MNS1, OSCP1, RET, NR1D2, KIF18A, SNORA21, DNAAF8, LAMP3, STEAP3, ARC, SHPRH, FBXO8, NMI, SYBU, CHIC2, GDAP1, TRIM16, GLCE, PNPT1,
CLSTN2, SCGB3A2, IFI27, S100P, CDKN1B, NCEH1, NUF2, GNE, MX2, FAM187B, NALF2, BCAS1, SLC26A6, PSENEN, NANOS1, UGT2B15, KRCC1, ISG20, CDCA7L, CPLX1, CCL1, LYPD6B, CALML5, POC1B, SAMHD1,
AGR2, MME, DRD1, DDX60L, PGBD5, AMDHD1, DIAPH2, SLC68A1, BACE2, PSMB8, TUBB2A, IFI44, SNPH, MEPE, CCDC86, PLCB4, MUCL1, UCA1, HIBCH, DOCK10, MYO18B, EXTL2, SLC2A10, STAT1, NLRC5,
TAB1, FANK1, IRF7, PMAIP1, SLC35F2, TRIM23, SPESP1, PRDX5, SVBP, CCL26, CHCHD10, TRIM56, BNIP3L, SUDS3, SAMD8, VTCN1, CALM1, PCDH19, MAFF, MALT1, G2E3, CYP1A1, NUBPL, NR4A2, LOC284294,
WNT7A, GPR87, SGPP1, RBMS1, TRIM17, GYS1, SLC5A11, FCHO1, RPP25, TAP2, BKGD, HERC6, GRB14, SIDT1, MAP7D1, CALB2, OR52D1, MLKL, ALPK2, CCDC142, PUS7, ZNFX1, KRT6A, COL4A5, RRN3,
YIPF6, HOXA1, GEMIN5, SECTM1, TMEM69, PEX13, SPINK7, TMEM109, PKIA, SH3BGRL, ITGA3, MANEAL, C9orf152, MACC1, ATP8B2, ZBTB12, HSD17B11, GK2, CTF1, CCDC83, S100A2, EVL, MBIP, PPRC1, ST6GALNAC2,
ADAR, DLST, SPRN, CLEC4F, H4C5, TLCD3A, ARPC4, ZBTB6, SLC4A3, PLEKHF2, CTSD, THAP5, TBCCD1, H2AC17, TRANK1, PNRC2, FSIP1, SPATA2, SASH1, SULF1, DTX3L, ZNF304, NFKB1, IQCC, MIR302B,
GCA, LYSMD2, TTK, PCSK2, CARM1, DEGS2, FUT1, IPO4, NUMB, TIMP3, FAAH2, CST5, AKR7A2, MBOAT1, LCE1B, CAMLG, CREB3L4, SNX16, CIB4, DHPS, TTR, PLSCR1, IFITM3, HINT3, GPR84,
PLEKHH1, STON1, LAD1, SERTAD3, MEIG1, CYP24A1, FABP5, SMO, AKR1C1, TUBB6, ASPDH, SLC25A21, RLN2, NMRAL2P, HES7, ZNF354B, POM121, ZBTB41, AMPD2, PRKAG3, TEKT2, CDC42EP5, FFAR1, CCNG2, CCT6B,
C9orf43, CACNB4, SAT1, TANK, IL23A, ANGPT4, H2AC6, QSER1, CFH, VAMP5, GARIN1A, NACA2, DRAM2, SON, ULBP3, LDAF1, SERAC1, SLITRK6, ATXN7L2, BBS12, WIPI1, ADAM2, ENPP5, DCLK1, ADD3,
TMEM106C, LOC644656, LOC389765, PLEKHA4, CDR2L, FLNA, GABBR2, DHX58, ORC1, ARR3, TAAR8, CXCL14, MIX23, DCUN1D2, SPTA1, HSPBAP1, MYO1A, STING1, TTLL12, MAP3K12, MOV10, DPY19L1P1, ERGIC1, MYO1E, CRNKL1,
GABPB2, DCDC2, DHX33, PIGV, LYAR, CNOT8, ACTR3BP2, NOLC1, GNPDA1, CD1E, DHH, ABCC5, CABP5, PCDHB12, SCO1, GPR65, RBL2, SRM, SP4, KRT83, B4GALT5, GPR137B, ZG16B, TRIM25, ZYX,
CST6, SLC28A1, ELOVL7, SPAG4, HDX, CASKIN2, APOBEC2, DNM1, LOC388942, NKRF, ETFRF1, LAMC1, ZNF227, PIGA, ELP2, RAVER1, SDR16C5, ATXN2, ZC3H18, CYP4F3, PEX11A, PLA2G4F, ATP6V1E2, RLF, SGCG,
SYTL1, OPRD1, PIPOX, ELAPOR2, NDRG4, BRCA2, DISP2, SOX2, MTA2, GKN2, WDR47, SPATA18, RYK, POM121C, IFI27L2, RWDD3, PRPF8, JAG2, POLR1G, TDRD7, TCEAL1, LELP1, FOXA1, CNOT12, YTHDF1,
EPHX4, TFF1, ZNF417, RBM39, AMPD3, RDH5, ZCCHC2, ALDH6A1, GLUD1, PARP14, WDR54, BMS1, NANP, ZNF776, IGFBP3, CCDC77, KRT23, C8G, SNRNP40, C9orf78, MC4R, NOP2, KLHL28, CSGALNACT1, ADCY3,
CLDN1, NEK2, GLUL, SLC25A22, RAB40AL, MYO5C, BTK, TIGD2, TEC, TUBGCP4, VSIG4, NLRP13, OR51I2, MSMB, ANGPTL7, RGS22, POLQ, FAM181A, NUDT18, DEPDC1B, SNORA72, VIT, SH2D5, LDB2, KCTD3
